Organism: Homo sapiens
Source: Enrichr library LINCS L1000 Chem Pert
Set type: genes differentially expressed after treatment with a drug or compound
Resource: https://clue.io/

Up-regulated or higher (24):
- ADH5 (alcohol dehydrogenase 5 (class III), chi polypeptide)
- ADRA1A (adrenoceptor alpha 1A)
- ANXA2P2 (annexin A2 pseudogene 2)
- ASRGL1 (asparaginase and isoaspartyl peptidase 1)
- BTF3P11 (basic transcription factor 3 pseudogene 11)
- C2CD5 (C2 calcium dependent domain containing 5)
- CBLL1 (Cbl proto-oncogene like 1)
- CDH2 (cadherin 2)
- DPT (dermatopontin)
- DTL (denticleless E3 ubiquitin protein ligase adapter)
- FBXL12 (F-box and leucine rich repeat protein 12)
- GHR (growth hormone receptor)
- GRID2 (glutamate ionotropic receptor delta type subunit 2)
- IDH2 (isocitrate dehydrogenase (NADP(+)) 2)
- IFNA2 (interferon alpha 2)
- ITSN2 (intersectin 2)
- LSM14A (LSM14A mRNA processing body assembly factor)
- PTK2B (protein tyrosine kinase 2 beta)
- SNCA (synuclein alpha)
- STK10 (serine/threonine kinase 10)
- TRIM13 (tripartite motif containing 13)
- USP14 (ubiquitin specific peptidase 14)
- ZWINT (ZW10 interacting kinetochore protein)
- ZXDB (zinc finger X-linked duplicated B)

Down-regulated or lower (5):
- TFDP1 (transcription factor Dp-1)
- ANK2 (ankyrin 2)
- BEX4 (brain expressed X-linked 4)
- COCH (cochlin)
- LDB3 (LIM domain binding 3)

Gene list: CPC015 MCF7 24H-ezetimibe-10.0
